Organism: Homo sapiens
Source: Harmonizome dataset NIBR DRUG-seq U2OS MoA Box Gene Expression Profiles
Set type: drug perturbation
Association: gene-drug perturbation associations by differential expression of gene following drug perturbation
Measurement: gene expression by RNA-seq

Increased expression (17):
C11orf24, TGM2, NNMT, BEX2, KRT81, ID3, VGF, INSL4, CEBPD, GNG11, LIMCH1, DDIT4, AVPI1, SAPCD2, ANTXR1, PSMD12, SMOX

Decreased expression (21):
- PDLIM1 (PDZ and LIM domain 1)
- MAB21L4 (mab-21 like 4)
- HRNR (hornerin)
- REXO2 (RNA exonuclease 2)
- TMEM45A (transmembrane protein 45A)
- TAGLN (transgelin)
- ZXDB (zinc finger X-linked duplicated B)
- IL32 (interleukin 32)
- DEPP1 (DEPP autophagy regulator 1)
- GADD45B (growth arrest and DNA damage inducible beta)
- KRT15 (keratin 15)
- MYEOV (myeloma overexpressed)
- TXNRD2 (thioredoxin reductase 2)
- SERPINE1 (serpin family E member 1)
- PTP4A3 (protein tyrosine phosphatase 4A3)
- CAVIN1 (caveolae associated protein 1)
- MYL2 (myosin light chain 2)
- SUN3 (Sad1 and UNC84 domain containing 3)
- NFKBIA (NFKB inhibitor alpha)
- AP1M2 (adaptor related protein complex 1 subunit mu 2)
- CALM2 (calmodulin 2)

Set: AC-92-HS43_10uM
Dose=10uM, Colforsin, Adenylate Cyclase Activators targeting ADCY1, ADCY2, ADCY3, ADCY6, ADCY8, ADCYAP1, ADCY4 (Novartis, 47936)
Link: https://pubchem.ncbi.nlm.nih.gov/compound/47936
